Set: CRCGN009_HEPG2_24H:O13
Species: Homo sapiens
Database: Harmonizome dataset Carcinogenome Chemical Perturbation Carcinogenicity Signatures
Description: (1e)-2-methyl-1-({[(methylamino)carbonyl]oxy}imino)-2-(methylsulfanyl)propane 21.02 um perturbation at 24 h in HEPG2 (Carcinogenome)
Set type: small molecule perturbation
Association: gene-small molecule perturbation associations by differential expression of gene following small molecule perturbation
Measurement: gene expression by L1000 assay

Increased expression (26):
- CARMIL1 (capping protein regulator and myosin 1 linker 1)
- ABCC5 (ATP binding cassette subfamily C member 5)
- GPER1 (G protein-coupled estrogen receptor 1)
- NOTCH1 (notch receptor 1)
- LYN (LYN proto-oncogene, Src family tyrosine kinase)
- NUDT9 (nudix hydrolase 9)
- MOK (MOK protein kinase)
- PPARG (peroxisome proliferator activated receptor gamma)
- NFATC4 (nuclear factor of activated T cells 4)
- NOSIP (nitric oxide synthase interacting protein)
- FZD7 (frizzled class receptor 7)
- RXYLT1 (ribitol xylosyltransferase 1)
- RPP38 (ribonuclease P/MRP subunit p38)
- DENND2D (DENN domain containing 2D)
- UBQLN2 (ubiquilin 2)
- GSTZ1 (glutathione S-transferase zeta 1)
- FPGS (folylpolyglutamate synthase)
- CYCS (cytochrome c, somatic)
- HOXA10 (homeobox A10)
- TOR4A (torsin family 4 member A)
- CORO1A (coronin 1A)
- IKBKE (inhibitor of nuclear factor kappa B kinase subunit epsilon)
- CEP57 (centrosomal protein 57)
- TBC1D9B (TBC1 domain family member 9B)
- SFTPB (surfactant protein B)
- PTK2 (protein tyrosine kinase 2)

Decreased expression (23):
- ZNF586 (zinc finger protein 586)
- CCNB2 (cyclin B2)
- HMGCS1 (3-hydroxy-3-methylglutaryl-CoA synthase 1)
- THAP11 (THAP domain containing 11)
- LDHD (lactate dehydrogenase D)
- UGDH (UDP-glucose 6-dehydrogenase)
- EGF (epidermal growth factor)
- HYOU1 (hypoxia up-regulated 1)
- SUPV3L1 (Suv3 like RNA helicase)
- NGRN (neugrin, neurite outgrowth associated)
- SESN1 (sestrin 1)
- ADI1 (acireductone dioxygenase 1)
- CNDP2 (carnosine dipeptidase 2)
- CCNH (cyclin H)
- DNM1L (dynamin 1L)
- STAMBP (STAM binding protein)
- TLR4 (toll like receptor 4)
- RNF167 (ring finger protein 167)
- PARD6A (par-6 family cell polarity regulator alpha)
- WDR70 (WD repeat domain 70)
- SLC35F2 (solute carrier family 35 member F2)
- UBE3C (ubiquitin protein ligase E3C)
- CASP3 (caspase 3)
